CRCGN010_HEPG2_24H:E12
Homo sapiens, Harmonizome dataset Carcinogenome Chemical Perturbation Carcinogenicity Signatures

o,o-dimethyl s-[2-(methylamino)-2-oxoethyl] dithiophosphate 0.64 um perturbation at 24 h in HEPG2 (Carcinogenome)

Set type: small molecule perturbation
Association: gene-small molecule perturbation associations by differential expression of gene following small molecule perturbation
Measurement: gene expression by L1000 assay

Increased expression (20):
CIAO3, MAP7, LPAR2, PLCB3, ADGRE5, NUDT9, P4HTM, EVL, CXCL2, MYLK, LOC122526780, EZH2, DYNLT3, SOCS2, STAG3, CD40, RCC1, ENTPD2, SQOR, NPDC1

Decreased expression (27):
- HERPUD1 (homocysteine inducible ER protein with ubiquitin like domain 1)
- ZNF586 (zinc finger protein 586)
- PCCB (propionyl-CoA carboxylase subunit beta)
- GNAS (GNAS complex locus)
- DHRS7 (dehydrogenase/reductase 7)
- CD320 (CD320 molecule)
- MRPS2 (mitochondrial ribosomal protein S2)
- GOLT1B (golgi transport 1B)
- CHMP4B (charged multivesicular body protein 4B)
- ICAM3 (intercellular adhesion molecule 3)
- TES (testin LIM domain protein)
- PSME1 (proteasome activator subunit 1)
- NGRN (neugrin, neurite outgrowth associated)
- CCNB2 (cyclin B2)
- MAP4K4 (mitogen-activated protein kinase kinase kinase kinase 4)
- EIF5 (eukaryotic translation initiation factor 5)
- TLR4 (toll like receptor 4)
- TM9SF3 (transmembrane 9 superfamily member 3)
- SLC35F2 (solute carrier family 35 member F2)
- IARS2 (isoleucyl-tRNA synthetase 2, mitochondrial)
- SNX11 (sorting nexin 11)
- ATP6V1D (ATPase H+ transporting V1 subunit D)
- MAPK13 (mitogen-activated protein kinase 13)
- ZNF134 (zinc finger protein 134)
- RPS5 (ribosomal protein S5)
- ZNF180 (zinc finger protein 180)
- LY86 (lymphocyte antigen 86)
